CSRP2
Homo sapiens, Harmonizome dataset CM4AI KOLF21J CRISPRi Gene Perturbation Atlas

cysteine and glycine-rich protein 2. CSRP2 is a member of the CSRP family of genes, encoding a group of LIM domain proteins, which may be involved in regulatory processes important for development and cellular differentiation. CRP2 contains two copies of the cysteine-rich amino acid sequence motif (LIM) with putative zinc-binding activity, and may be involved in regulating ordered cell growth. Other genes in the family include CSRP1 and CSRP3. Alternative splicing results in multiple transcript variants. [provided by RefSeq, Jul 2014] (NCBI Entrez Gene Database, 1466)

Set type: gene perturbation
Association: gene-gene perturbation associations by differential expression of gene A following perturbation of gene B
Measurement: gene expression by RNA-seq

Increased expression (203):
SYCP1, ARGFX, LGSN, CYP2E1, NAT16, SSTR1, AZGP1, DUSP10, KY, CACNA2D4, MAMLD1, ACKR3, PRRX1, RFX8, ZNF541, RSPH10B2, WFDC8, HEATR9, REC114, CCL5, KLK12, SLC28A2, NPIPA7, SLC5A11, MAP1A,
PRDM1, XCL1, RNF212B, VCAN, CHRND, CES5A, MYO7A, CFAP74, AADACL4, KHDC3L, SLC6A19, TSSK4, TTLL8, DLL4, PLVAP, ACR, IGFL3, C1orf146, CRB1, SLC35G6, CABP4, MFAP5, GPR22, MNT, SCGB3A1,
KCNJ5, TAL1, FOXR1, SPAM1, HBA1, CSMD1, CATSPERH, CFAP100, AJM1, DELE1, HTD2, INTS13, OTOS, ST6GALNAC1, VGLL2, TRPC7, GSTT4, TEX46, OR9H1, ACKR5, CIMIP2B, CPNE8-AS1, REELD1, TMEM238L, ACP7,
LHFPL7, TEX13D, FRG2C, CYP2C8, ANXA13, RAB11FIP5, VIT, GDA, OASL, CD300LG, DDX43, OR2A25, FAM3D, MSX1, OR2AT4, ASB4, TMEM196, ASIC3, BARX2, SBSN, GJD2, PRR18, MIA, SCRT1, FAM3B,
ADAT3, RORA, TREH, HTR1E, CYS1, IRGM, PCDHGA4, LMOD2, P2RY13, OR52K1, CHI3L2, CLMB, TRADD, GABRD, DYTN, HS3ST6, PCDHGB5, BRDT, CLDN34, EFCAB9, ANKRD61, PRM1, PLA1A, KLK15, HLA-DQB2,
SERPINB3, IL21, EOMES, SORBS3, SMPD3, DRC7, RAB3GAP1, GCNT3, KLHL10, CRCP, DMRTB1, CHIT1, PDCD1LG2, HS6ST3, SLC6A20, SLC38A3, QRFP, CDH22, SLC25A31, GALNTL5, LRRIQ4, SMCO3, MAGEC3, AOC1, NPIPA8,
OR51I2, TNMD, TRAF3IP3, SLC10A6, ZNF764, KANSL2, S100A5, FOXJ1, LEMD1, NCCRP1, THSD1, TPPP, UPP2, KIAA1755, CD163, ADAM29, PRAP1, DAND5, GPBAR1, NUTM2D, NPAS4, ALLC, ZPLD1, LPAR5, POTEJ,
IL12A, PRKRA, BORCS5, CACNA1E, TTPA, LIME1, RASA2, NEO1, LRRC40, MAP3K20, CIBAR1, KCNJ11, GRIP2, MTA1, CDC14B, CYYR1, AP3B1, ADAM19, MRPS26, ADGRB3, B3GNT5, TEX10, MAK16, H3C8, NUTM2G,
CDH6, MED14, UMPS

Decreased expression (91):
H2BC9, HLA-F, ACSL1, CSRP2, SDR42E2, U2SURP, TRDN, NDUFA10, RFK, ING4, ENPEP, DTD2, MAPK13, ACSBG2, ACOT2, SHISA7, CNDP1, RASEF, PM20D1, LYRM2, UBXN8, YTHDF1, PER2, ARHGAP11A, MYL11,
VIRMA, POMT2, PACRGL, NFYA, QRFPR, RPAIN, BTBD6, TMEM191C, FGFR1OP2, MUC12, CPA6, NME3, TRIP10, CKMT2, RPRM, TMEM67, TERF2, GABRA3, NPHP3, AUNIP, ETS1, SIKE1, JPT1, SYPL2, EFNA1,
ACP4, MAP3K4-AS1, CTSO, SLC16A11, ZBTB10, CHADL, DDX47, SIX1, TUBB1, PKLR, AURKB, ACBD7, APOH, HDAC11, PLET1, PEBP4, CNBP, CCDC171, RASA4, SLC17A7, MZB1, CERCAM, TSKS, MMP3, CA2,
PTGER3, GMFG, LCN10, KCNE2, CPB2, PHOX2A, MEST, NRG2, RDH16, FAM181B, PFDN6, SPC24, RHOT2, YIPF1, MARCHF2, LHPP
